Organism: Homo sapiens
Source: Enrichr library LINCS L1000 Chem Pert
Set type: genes differentially expressed after treatment with a drug or compound
Resource: https://clue.io/

Up-regulated or higher (14):
AKAP13, ATN1, ATP9A, CD7, CNOT8, COPS8, DYNLT3, GYG2, HNRNPL, HSPH1, IFI44L, IGHM, MELK, NALF2

Down-regulated or lower (4):
AMDHD2, KRT31, NOS3, TLE6

Gene set: CPC008 HT29 6H-ncgc00182617-01-10.0
